CPC012 VCAP 24H-trichostatin a-10.0
Homo sapiens, Enrichr library LINCS L1000 Chem Pert

Set type: genes differentially expressed after treatment with a drug or compound
Resource: https://clue.io/

Up-regulated or higher (173):
AASS, ABCA5, ABCC6, ACAT2, ADH5, ADRA1A, AKAP9, AKR1C2, AKR1C3, ALAS1, ALDOB, ALMS1, ANKRA2, ANP32A, ANXA11, APBA1, APIP, APMAP, APOE, ARF3, ARHGAP28, ARHGDIA, ARID1A, ARL4C, ASB4,
ASIC2, ATN1, ATP2B1, ATP6V0E1, AURKA, BAP1, BBIP1, BEST2, BFSP2, BMP1, BMP15, BZW1, C1orf35, C1QA, C1QB, CA12, CA5BP1, CACNA1D, CACNA1I, CACNB2, CALCRL, CAPRIN1, CCNA1, CCNA2, CCT6A,
CDKN2A, CEP170, CEP85, CFH, CHMP6, CHRD, CHRDL1, CLASP2, CLEC16A, CNPY2, COL18A1, COL1A1, CYP2A7, CYP39A1, DDX52, DEPDC1, DHRS12, DHX8, DLGAP4, DMTN, DNAH6, DNMT3L, DPF2, DPM3, DPT,
DR1, DTL, DYRK1B, EDDM3B, EDEM2, EDEM3, EI24, EIF2D, ELP4, EPB41L1, EPHA3, EPS8L1, EXOG, FAM168B, FAM234B, FAM53C, FBL, FOXC2, FRS2, GADD45A, GDF10, GHR, GLI2, GNAI3, GNAT1,
GRIK5, GTF2E2, GULP1, HAVCR1, HDC, HEMK1, HLA-DRA, HSPH1, HTT, IFNA2, IL16, ITGA8, ITGB3, ITGB4, JHY, JMJD7, KAT7, KHDRBS3, LAMB4, LEPR, LGALS4, LOC100499177, LSM14A, MACF1, MAP3K4,
MELK, MFF, MIS18A, NFIB, NOP16, NOTCH1, NPAS2, NPR2, NR2F6, OPRM1, OTOF, OTUB1, PAGR1, PLPBP, PMPCA, PNKP, PNLIPRP2, PNP, POGLUT2, PPIL2, PPP1R15A, PRKCQ, PRY, PTK2B, RAB3GAP2,
RARB, REEP4, RFC5, RHOV, RREB1, SLC17A7, SLC26A1, SLC2A6, SLCO5A1, SPAG7, ST3GAL6, STK10, TAF7L, TGM2, TIMP2, TMEM230, TMEM97, TMT1A, VWA7, WASHC3, WWC2, XPNPEP2, ZNF586

Down-regulated or lower (193):
CYTH2 CDKN2D KARS1 NOSIP AURKA AKAP9 PSME2 CROCC EED FGFR2 CETN3 B3GALT1 OXCT1 KRT8P12 BTN3A1 CCNP RPL39L TMEM242 ETS2 BLK SLC25A46 CALML3 ZNF839 FBLN2 JPT2
ATP8B2 RFX5 ASB9 UBE2L6 CDKL5 DPT PLSCR4 PLSCR2 CASP3 FERMT2 TIMM17B BLOC1S1 CPSF7 TRAPPC6A RIDA ZNHIT6 CCDC81 SLC29A1 ALMS1 ZNF783 CLCA1 STC1 SYNRG CRISP3 ABI2
SNTB2 ADGRE3 HILPDA ANXA2P3 CDC16 GPR161 GPATCH3 CAMK2G G6PC2 CSNK1G1 MYL9 CYP2A7P1 ARFGEF1 HLA-DMA CRYBB2P1 SRC KCNJ13 PAFAH1B1 FTSJ1 LSR AGK CYB5B C2CD2 CENPC DOK4
CES3 CNOT6 LINC01565 RBM48 AMD1 P2RY13 ATP2C1 SLF2 LILRB3 IHH AGRN ULK2 CDHR1 COL5A1 CRIPT RECK ICA1 EIF1 ZNF79 ADD3 ACTB AMH HDLBP ARHGAP25 ATP5MJ
GLOD4 DDX43 ING1 ATP5MG DMAC2L OXA1L BAZ2A CYP1A1 ACTR5 SMNDC1 DUSP3 BMAL1 ALDH3B1 ARMH3 GPRASP1 KCNJ14 EFCAB14 DUSP4 CALY EAF2 HFE ACTL8 PIGK GZMB AOX1
INF2 BLNK BAMBI CDC27 COA1 TRPV6 PIK3C2B SNCA ATP2A3 ACSBG1 EPRS1 AKT1 HESX1 CLINT1 CASP6 DAXX BAD CDC42 MNAT1 ABHD6 ALDOA BICD2 ZC2HC1C LYRM1 MFNG
TUBB6 CR2 MVB12B SPTAN1 CNPY2 GPR137 CHIC2 OGT ATP6V0C CBX8 ID2 ADGRE5 H2AZ2 UBE3B CLSPN BCS1L EIF3G DICER1 EML3 GYG2 CD24 GPER1 DCAF7 CLIC3 FGF18
NUP210 APAF1 AASDHPPT ACSL5 ALPK1 BRAF CTNND1 ZSCAN12 MOG PIGB ITIH4 ATP4B GAR1 SHB DIAPH1 GYS1 ZNHIT2 HR44
